LJP005 MDAMB231 24H-CGP-60474-3.33
Homo sapiens, Enrichr library LINCS L1000 Chem Pert

Set type: genes differentially expressed after treatment with a drug or compound
Resource: https://clue.io/

Up-regulated or higher (27):
- FAM107A (family with sequence similarity 107 member A)
- THY1 (Thy-1 cell surface antigen)
- TSPAN13 (tetraspanin 13)
- SLC6A8 (solute carrier family 6 member 8)
- ESR1 (estrogen receptor 1)
- BLNK (B cell linker)
- ADAMTS1 (ADAM metallopeptidase with thrombospondin type 1 motif 1)
- GUSBP3 (GUSB pseudogene 3)
- TUBB2B (tubulin beta 2B class IIb)
- LITAF (lipopolysaccharide induced TNF factor)
- KCNMA1 (potassium calcium-activated channel subfamily M alpha 1)
- CA12 (carbonic anhydrase 12)
- GJA1 (gap junction protein alpha 1)
- VNN1 (vanin 1)
- STON1 (stonin 1)
- SERPINI1 (serpin family I member 1)
- TWIST1 (twist family bHLH transcription factor 1)
- CDC50B (cell division cycle 50 P4-ATPase accessory subunit B)
- NPTX2 (neuronal pentraxin 2)
- SORL1 (sortilin related receptor 1)
- SELENOP (selenoprotein P)
- GATAD1 (GATA zinc finger domain containing 1)
- XIST (X inactive specific transcript)
- MFAP5 (microfibril associated protein 5)
- HILPDA (hypoxia inducible lipid droplet associated)
- CLDN10 (claudin 10)
- CRISP3 (cysteine rich secretory protein 3)

Down-regulated or lower (13):
- ITGA6 (integrin subunit alpha 6)
- UBE2C (ubiquitin conjugating enzyme E2 C)
- S100A10 (S100 calcium binding protein A10)
- SPINK1 (serine peptidase inhibitor Kazal type 1)
- HMGB2 (high mobility group box 2)
- HNRNPM (heterogeneous nuclear ribonucleoprotein M)
- CDC20 (cell division cycle 20)
- KIF20A (kinesin family member 20A)
- CALM1 (calmodulin 1)
- FOSL1 (FOS like 1, AP-1 transcription factor subunit)
- CCNA2 (cyclin A2)
- RAB5IF (RAB5 interacting factor)
- ZWINT (ZW10 interacting kinetochore protein)
